CPC019 HEPG2 6H-BRD-K68007270-10.0
Homo sapiens, Enrichr library LINCS L1000 Chem Pert

Set type: genes differentially expressed after treatment with a drug or compound
Resource: https://clue.io/

Up-regulated or higher (63):
DIMT1, TAPBPL, PPP1R14B, CBLL1, PGM5, ULBP1, CYP2R1, ZWILCH, FASTKD1, SASH3, GNA15, CLPX, TAOK2, C5, PTPRA, BCAP29, IGHM, NR3C1, CUL5, CHRNA2, ARID4B, AP3S2, LSM14A, ADH5, GJB3,
BRD3OS, PTPRJ, PATJ, APRT, NPY, TNFRSF11B, KCNK7, NAXD, FLT1, IMPG1, PRLH, MARS1, TM4SF1, DLGAP4, ALDOB, DSG2, KIF18B, KLHL26, IGF1R, DTL, PRR16, COCH, ATP6V0E1, ABR, ADI1,
FZR1, CMAS, PRR14, GPER1, IMPDH1, KLHDC8A, KRIT1, APAF1, MMP1, ATP2A3, ITGA4, IL6ST, CCDC144A

Down-regulated or lower (26):
ADAM3A, ARHGAP25, ATXN7L1, BCAN, BEX4, BMP1, BTBD7, CACNB1, CBFA2T2, CDK10, CEP57, CLSTN1, ECEL1, EED, ERBB2, FAM234B, FKBP4, GJB5, HCG4B, HNRNPH2, IARS2, RC3H2, SEC23A, SH3BP5, SLC35B1,
TSPOAP1
